BRD-K64890080_BI-2536_A549_24_h_1.11_um
Homo sapiens, Harmonizome dataset LINCS L1000 CMAP Signatures of Differentially Expressed Genes for Small Molecules

Set type: small molecule perturbation
Association: gene-small molecule associations by differential expression of gene following small molecule perturbation
Measurement: gene expression by L1000 assay

Increased expression (36):
- 1060P11.3
- AKAP8L (A-kinase anchoring protein 8 like)
- CA2 (carbonic anhydrase 2)
- CADM1 (cell adhesion molecule 1)
- CCDC85B (coiled-coil domain containing 85B)
- COL11A1 (collagen type XI alpha 1 chain)
- DKK3 (dickkopf Wnt signaling pathway inhibitor 3)
- EGR1 (early growth response 1)
- EIF3B (eukaryotic translation initiation factor 3 subunit B)
- FEZ1 (fasciculation and elongation protein zeta 1)
- FOS (Fos proto-oncogene, AP-1 transcription factor subunit)
- FOSB (FosB proto-oncogene, AP-1 transcription factor subunit)
- GEM (GTP binding protein overexpressed in skeletal muscle)
- GNA11 (G protein subunit alpha 11)
- H2BC12 (H2B clustered histone 12)
- H2BC12L (H2B clustered histone 12 like)
- H2BC21 (H2B clustered histone 21)
- H2BC4 (H2B clustered histone 4)
- H2BC5 (H2B clustered histone 5)
- H2BC8 (H2B clustered histone 8)
- H2BC9 (H2B clustered histone 9)
- HSP90AB1 (heat shock protein 90 alpha family class B member 1)
- IGKC (immunoglobulin kappa constant)
- LIMA1 (LIM domain and actin binding 1)
- LRRC15 (leucine rich repeat containing 15)
- MFAP5 (microfibril associated protein 5)
- MMP12 (matrix metallopeptidase 12)
- MYBL1 (MYB proto-oncogene like 1)
- NDNF (neuron derived neurotrophic factor)
- NXN (nucleoredoxin)
- RAC2 (Rac family small GTPase 2)
- SNX11 (sorting nexin 11)
- TIMP3 (TIMP metallopeptidase inhibitor 3)
- TRIM2 (tripartite motif containing 2)
- TSPAN13 (tetraspanin 13)
- UGT2B17 (UDP glucuronosyltransferase family 2 member B17)

Decreased expression (115):
- SERPINB9 (serpin family B member 9)
- RBPMS (RNA binding protein, mRNA processing factor)
- ABLIM1 (actin binding LIM protein 1)
- PLAC8 (placenta associated 8)
- GABRP (gamma-aminobutyric acid type A receptor subunit pi)
- S100A11 (S100 calcium binding protein A11)
- PEG10 (paternally expressed 10)
- LGALS3 (galectin 3)
- MGP (matrix Gla protein)
- MATN2 (matrilin 2)
- RGS5 (regulator of G protein signaling 5)
- APOH (apolipoprotein H)
- FGB (fibrinogen beta chain)
- ADRB2 (adrenoceptor beta 2)
- FGA (fibrinogen alpha chain)
- SNRPE (small nuclear ribonucleoprotein polypeptide E)
- PDK4 (pyruvate dehydrogenase kinase 4)
- IL1R1 (interleukin 1 receptor type 1)
- SLC47A1 (solute carrier family 47 member 1)
- PSPH (phosphoserine phosphatase)
- POLE2 (DNA polymerase epsilon 2, accessory subunit)
- VCAM1 (vascular cell adhesion molecule 1)
- SGCE (sarcoglycan epsilon)
- MCUB (mitochondrial calcium uniporter dominant negative subunit beta)
- SLC16A4 (solute carrier family 16 member 4)
- CP (ceruloplasmin)
- VCAN (versican)
- SLC17A3 (solute carrier family 17 member 3)
- EDN1 (endothelin 1)
- DEPP1 (DEPP autophagy regulator 1)
- COL1A2 (collagen type I alpha 2 chain)
- PAIP1 (poly(A) binding protein interacting protein 1)
- NR2F6 (nuclear receptor subfamily 2 group F member 6)
- AKR1C2 (aldo-keto reductase family 1 member C2)
- HSD17B11 (hydroxysteroid 17-beta dehydrogenase 11)
- LYZ (lysozyme)
- GINS1 (GINS complex subunit 1)
- IGFBP3 (insulin like growth factor binding protein 3)
- ALOX5 (arachidonate 5-lipoxygenase)
- UBE2C (ubiquitin conjugating enzyme E2 C)
- TMEM100 (transmembrane protein 100)
- AMIGO2 (adhesion molecule with Ig like domain 2)
- ELF3 (E74 like ETS transcription factor 3)
- RAP1GAP (RAP1 GTPase activating protein)
- APOA2 (apolipoprotein A2)
- PTGS2 (prostaglandin-endoperoxide synthase 2)
- IMPA2 (inositol monophosphatase 2)
- BHLHE41 (basic helix-loop-helix family member e41)
- GBP2 (guanylate binding protein 2)
- GDF15 (growth differentiation factor 15)
- TXN (thioredoxin)
- GLIPR1 (GLI pathogenesis related 1)
- GLRX (glutaredoxin)
- DEFB1 (defensin beta 1)
- PNMA2 (PNMA family member 2)
- TF (transferrin)
- AHNAK2 (AHNAK nucleoprotein 2)
- TM4SF1 (transmembrane 4 L six family member 1)
- FXYD2 (FXYD domain containing ion transport regulator 2)
- SERPINA1 (serpin family A member 1)
- CD24 (CD24 molecule)
- AKR1C1 (aldo-keto reductase family 1 member C1)
- GSAP (gamma-secretase activating protein)
- CTSB (cathepsin B)
- RPL38 (ribosomal protein L38)
- APOB (apolipoprotein B)
- ANXA4 (annexin A4)
- NOTCH3 (notch receptor 3)
- UPK1B (uroplakin 1B)
- CLU (clusterin)
- ASPH (aspartate beta-hydroxylase)
- RGS2 (regulator of G protein signaling 2)
- C1S (complement C1s)
- ADGRG1 (adhesion G protein-coupled receptor G1)
- NUPR1 (nuclear protein 1, transcriptional regulator)
- ALDH3A1 (aldehyde dehydrogenase 3 family member A1)
- GPX3 (glutathione peroxidase 3)
- SORBS3 (sorbin and SH3 domain containing 3)
- CDK1 (cyclin dependent kinase 1)
- SOX4 (SRY-box transcription factor 4)
- RPS11 (ribosomal protein S11)
- FGG (fibrinogen gamma chain)
- PIR (pirin)
- ABCC3 (ATP binding cassette subfamily C member 3)
- APOA1 (apolipoprotein A1)
- PXDN (peroxidasin)
- KRT18 (keratin 18)
- MDK (midkine)
- C5 (complement C5)
- ALDH1A1 (aldehyde dehydrogenase 1 family member A1)
- S100P (S100 calcium binding protein P)
- RBP4 (retinol binding protein 4)
- HPGD (15-hydroxyprostaglandin dehydrogenase)
- MYO5C (myosin VC)
- NQO1 (NAD(P)H quinone dehydrogenase 1)
- AHSG (alpha 2-HS glycoprotein)
- PLAAT4 (phospholipase A and acyltransferase 4)
- TFPI (tissue factor pathway inhibitor)
- CDH6 (cadherin 6)
- MTMR11 (myotubularin related protein 11)
- RNASE4 (ribonuclease A family member 4)
- RPL27A (ribosomal protein L27a)
- NPR3 (natriuretic peptide receptor 3)
- CCL2 (C-C motif chemokine ligand 2)
- IGFBP2 (insulin like growth factor binding protein 2)
- RHOBTB1 (Rho related BTB domain containing 1)
- BBOX1 (gamma-butyrobetaine hydroxylase 1)
- AKR1C3 (aldo-keto reductase family 1 member C3)
- TRIM16 (tripartite motif containing 16)
- TSPAN6 (tetraspanin 6)
- CRIP1 (cysteine rich protein 1)
- KRT4 (keratin 4)
- AKR1B10 (aldo-keto reductase family 1 member B10)
- ABCG2 (ATP binding cassette subfamily G member 2 (JR blood group))
- CXCL5 (C-X-C motif chemokine ligand 5)
